Organism: Homo sapiens
Source: Enrichr library Sciplex Drug Perturbation Signatures 2025
Set type: genes differentially expressed after treatment with a drug or compound
Resource: https://jaspar.elixir.no/

Up-regulated or higher (500):
ABCB8, ABCC1, ABHD12, ABL2, ACOD1, ACTG1, ACTN4, ACTR2, ADAM17, ADIPOR2, AFG2A, AGR2, AHSA1, AKAP10, AKR1B1, AKR1B10, AKR1C1, AKR1C2, AKR1C3, ALDH1A1, ALDH3A1, ALDH3A2, AMBRA1, ANAPC1, ANAPC5,
ANKFY1, ANKH, ANKRD28, ANKS1B, ANP32B, ANXA1, ANXA2, ANXA4, ANXA5, ANXA8L1, AP3D1, APPBP2, ARB2A, ARHGAP11B, ARHGAP17, ARHGAP18, ARHGAP35, ARL6IP5, ARPC3, ARPP19, ASXL1, ATE1, ATG10, ATOX1, ATP1B1,
ATP2B1, ATP5F1B, ATP5MC1, ATP6AP2, ATRX, ATXN7L1, AURKA, AVEN, BANP, BCL9L, BMPR2, BRD2, BRI3BP, BRK1, BTN3A3, CALM2, CALR, CAMK2D, CANX, CASC3, CAVIN1, CBL, CBX5, CCND1, CCNG1,
CCNJL, CDC37, CDC42EP4, CDC50A, CDK17, CDKL5, CEACAM6, CEBPZ, CELF1, CEMIP2, CFAP44, CHD1, CHD3, CHD6, CHD8, CKAP4, CLDN2, CLHC1, CLINT1, CLPTM1, CLU, COL4A5, COL4A6, COL5A2, CORO1B,
COX15, COX7A2L, COX8A, CPLANE1, CPNE8, CREBBP, CRTAP, CSE1L, CSNK1G3, CTCF, CTDSPL, CTNNA1, CTSL, CUEDC1, CUL3, CWC27, CYB5B, CYRIB, DAG1, DCAF7, DCLK2, DDX17, DDX50, DDX56, DENND1B,
DHCR7, DHRS7B, DHX15, DICER1, DIS3L, DKK1, DMTF1, DNA2, DNMT1, DNTTIP2, DOCK5, DPY19L4, DPYD, DRG2, ECI1, EDEM3, EIF2S1, EIF2S3, EIF5B, EMC10, EMP2, ENO1, ENOX2, EPAS1, EPHX1,
ERC1, ERC2, EREG, ERLIN1, ERMP1, ERO1A, ESF1, ETV5, EXOC4, EXOSC1, EZH2, FA2H, FADS2, FAF1, FANCC, FANCI, FBXL20, FGD6, FLNA, FTL, FUCA2, FXYD5, G3BP1, G6PC3, GABPB2,
GABRB3, GALM, GAPDH, GART, GCNT2, GCNT3, GFOD2, GGA2, GLI2, GNPDA1, GOLGA2, GPATCH8, GPC1, GPC6, GPHN, GPX2, GSR, GTF3C2, H3-3B, HARS1, HEATR5A, HECTD4, HERC2, HERC4, HIF1A,
HIPK2, HMGA1, HNRNPUL1, HOOK3, HSP90AA1, HSP90B1, HSPA8, HSPBP1, HSPG2, HSPH1, IER3, IGF2BP3, INTS2, INVS, IQGAP1, ITGA2, JPT1, KATNBL1, KDELR1, KDELR2, KDM2A, KIF21A, KIFAP3, KLHL5, KPNA2,
KPNB1, KRT18, KRT19, KRT8, KRT81, KTN1, LAPTM4B, LARP1, LARP4, LATS1, LBR, LCLAT1, LCOR, LDHA, LGR4, LIMCH1, LMAN2, LMNA, LOC112694756, LPP, LRP6, LRRC58, MAML3, MAP1B, MAPK14,
MBNL1, MBOAT7, MCCC2, MCM4, MEGF9, MFSD12, MIDN, MITF, MLEC, MLLT10, MORC4, MPG, MRPL19, MTHFD1L, MUSK, MYCBP2, MYL6, MYO10, MYOF, NAMPT, NASP, NBR1, NCAPD2, NCOA5, NDUFAF6,
NEBL, NEDD4, NEDD9, NEIL3, NIBAN2, NIPSNAP2, NKAIN3, NR2C2, NRCAM, NRIP1, NSD2, NT5C2, NTPCR, NUAK1, NUBP2, OAZ1, ORC3, OSBPL1A, PA2G4, PABPC1, PALB2, PARD6B, PBX1, PCM1, PDIA3,
PDK4, PDSS2, PERP, PFN1, PGK1, PHGDH, PHPT1, PIGB, PIP4K2B, PKM, PLEKHA6, PLP2, PLS3, PM20D1, POLR2L, PON2, PON3, PPIB, PPIL4, PPM1A, PPP2R5E, PPP3CA, PPP6R2, PRDX1, PRIM2,
PRKCSH, PRKD2, PRKDC, PROC, PRRC2B, PSMD8, PTBP3, PTGR1, PTGS2, PTMS, PTPRM, PUF60, RAB2A, RABEP1, RABL3, RAD51B, RAD54L2, RAI14, RBBP6, RBL1, RBM12B, REEP5, RERG, RHOA, RHOBTB1,
RLF, RNASE12, RNASEK, RNF10, RNF217, ROBO1, ROCK1, RPGR, RPL13A, RPL18, RPL23, RPL3, RPL31, RPL37, RPL5, RPN2, RPS2, RPS27A, RPS8, RSF1, RSL1D1, RTN3, RTN4, S100A10, S100A6,
SAMD1, SAMD8, SBF2, SCD, SCFD1, SCFD2, SEC31A, SEC61A1, SESTD1, SET, SETD2, SETX, SF3B2, SGCD, SHISA5, SHTN1, SIL1, SIN3A, SKAP2, SLC12A2, SLC19A1, SLC1A5, SLC25A13, SLC25A21, SLC25A29,
SLC25A5, SLC2A1, SLC38A10, SLC38A6, SLC7A11, SLC7A5, SLC7A6, SLCO3A1, SMARCC2, SMG6, SNRPB, SNTB2, SNX5, SOCS4, SOCS6, SPECC1, SPG11, SPINT2, SRPK1, SRPK2, SRRM1, SRSF9, SS18, SSH2, SSR2,
SSR4, SSRP1, STAT6, SUCLA2, SUSD1, SYNGR2, SYNJ2, SYTL2, TAF15, TAF1B, TALDO1, TANC1, TARBP1, TASOR2, TAX1BP1, TCEA1, TCF20, TEAD1, TFG, TGOLN2, THADA, TIMP2, TKT, TM4SF20, TMEM179B,
TMEM245, TMF1, TMX1, TNS3, TOR1AIP2, TP63, TPI1, TRAF3, TRAM1, TRIM16, TRIM24, TRIM37, TRIM56, TRIOBP, TRIP12, TUBA1A, TUBA1B, TUBB, TYW1, UBA3, UBB, UBC, UBE2K, UBL4A, UBN1,
UBR4, UGDH, USP28, USP54, USP7, USP9X, VARS1, VDAC2, VEZT, VIM, VPS35, VPS36, WAC, WSB2, XPO1, XRCC2, ZBTB25, ZC3H7B, ZC3HAV1, ZDHHC5, ZFYVE28, ZNF236, ZNF566, ZNF704, ZWILCH

Down-regulated or lower (499):
AAK1, ABCC3, ABCC4, ABCC5, ABLIM1, ABR, ACBD6, ACIN1, ACTR3, ACYP2, ADNP, AGAP1, AGO2, AHCYL2, AHI1, AHNAK, AKAP12, AKAP13, AKT3, ALPK2, ANAPC7, AP1G1, APTX, ARFGEF1, ARHGAP24,
ARHGAP26, ARHGAP5, ARHGDIA, ARHGEF12, ARHGEF28, ARID1B, ARIH1, ARL15, ARPC2, ASPH, ATG7, ATP9A, AUTS2, B4GALT1, BABAM2, BAZ1B, BCAS3, BCL2L1, BICD1, BIRC6, BMPR1A, BMPR1B, BPTF, BTBD9, C5,
CA12, CACNA1D, CAMKK1, CAMKMT, CAPN2, CARS2, CATSPERB, CBX1, CBX3, CCDC138, CCDC57, CCDC6, CCDC91, CCT3, CCT7, CD38, CDC27, CDK19, CDS2, CDYL, CENPF, CEP112, CEP290, CFDP1, CHD1L,
CHKA, CHPT1, CLASP1, CLIP2, CMIP, CNOT4, CNTN1, CNTNAP3B, COA1, COBL, COMMD1, COP1, CP, CRIM1, CRK, CSGALNACT1, CSNK2A2, CTBP2, DCAF5, DCAF6, DDAH1, DENND4A, DERL1, DHDDS, DHRS3,
DIS3L2, DLG5, DLGAP4, DNAAF9, DNAH14, DNAJC22, DNM2, DNMBP, DOCK1, DOCK10, DROSHA, DSCAM, DYM, DYNC1H1, EFTUD2, EGLN1, EHBP1, EIF2AK2, EIF4G3, ELAVL1, ELL2, ELOF1, ELOVL5, EML4, ENOSF1,
ERBIN, ERRFI1, ESYT2, EXT1, EYA4, FAF2, FAM107B, FAM13A, FAM168A, FAM168B, FAM177A1, FARP2, FARS2, FBXO28, FBXO34, FCF1, FCHO2, FHIT, FKBP10, FLVCR1, FMNL2, FN1, FNDC3B, FOXK2, FOXO3,
FOXP1, FRAS1, FSTL4, FTO, FZR1, GALNT10, GCLM, GDNF, GFPT1, GLIS3, GNB2, GOLGA4, GOLM1, GON4L, GPCPD1, GPRIN3, GRAMD1A, GSE1, GTPBP4, GULP1, HECW1, HIP1, HNF1A, HNRNPC, HNRNPL,
HNRNPM, HOMER2, HP1BP3, IDH1, IGF2BP1, IGSF1, IMMP2L, INPP4B, IP6K2, IPO9, ITFG2, ITGB1, JMJD1C, KANK1, KANSL3, KANTR, KCMF1, KCNK1, KCNT2, KDM1A, KDM2B, KIAA1958, KIF14, KIF2A, KIF3C,
KLF7, KLHL23, KMT5B, KSR1, KYNU, LAMA5, LATS2, LDHB, LDLRAD3, LETMD1, LIMS1, LINGO2, LIPH, LLGL2, LMBR1, LONP2, LPGAT1, LRMDA, LRP5, LTBP1, MAGI2, MAP3K20, MAP4, MAP7, MAPK6,
MAPKAP1, MARCHF6, MAVS, MBD4, MED13L, MEIS3, MFF, MICAL3, MICU2, MIPOL1, MKLN1, MLPH, MORF4L1, MPHOSPH9, MRTO4, MSN, MTUS1, MUC5AC, MUC5B, MYADM, MYO1E, NBEA, NCOA6, NCOR2, NDST1,
NEK9, NF1, NFAT5, NFATC2IP, NFATC3, NFE2L2, NFIA, NFIB, NINL, NOSTRIN, NR1D2, NRDC, NRG1, NRP1, NSMCE2, NTN4, NUCB1, NUFIP2, NUP155, NUP98, OCIAD1, OPA3, OSBPL8, PACSIN2, PALS2,
PARD3, PARD3B, PARN, PATJ, PAWR, PCBP2, PCDH9, PCSK7, PDE10A, PDE1C, PDE4D, PDE8A, PDGFD, PDIA4, PDS5A, PELP1, PER2, PHF21A, PHLDB2, PHLPP1, PHTF1, PHYKPL, PICALM, PIK3C2B, PIKFYVE,
PIP5K1A, PITPNB, PLA2G4A, PLAUR, PLCB4, PLCH1, PLD5, PLEC, PLEKHA5, PLXND1, PMEPA1, PMM2, PPARA, PPARG, PPP2R2A, PPP6C, PPP6R3, PRELID2, PRKAA1, PRKCA, PRPSAP2, PRR14L, PSMD14, PTK2, PTPN12,
PTPRA, PTPRG, PTPRJ, QKI, QPCTL, R3HDM2, RAB11FIP1, RAB1A, RAB6A, RAI1, RAP1B, RAP1GAP2, RAPGEF1, RAPH1, RARB, RASAL2, RBMS2, RC3H1, RCOR1, REEP3, REPS1, RERE, RFX2, RHPN2, RIC1,
RIN2, RNF115, RNF19A, RNF213, RNF216, ROCK2, RORA, RPL35, RPL7A, RPRD2, RPS11, RPS12, SAMD4B, SCARB1, SCMH1, SCN8A, SCN9A, SDCCAG8, SEC24A, SEMA3C, SEMA4B, SENP6, SEPTIN9, SFTPA2, SFXN5,
SH3D19, SHANK2, SHLD1, SHLD2, SIK3, SIPA1L3, SLC12A6, SLC23A1, SLC25A37, SLC35F5, SLC36A4, SLC38A1, SLC39A14, SLC4A7, SMAD2, SMAD5, SMC5, SMOC1, SMYD3, SND1, SNX17, SNX29, SOS1, SP3, SPAG9,
SPATS2, SPIDR, SPTBN1, SQSTM1, ST3GAL3, ST6GAL2, STAT3, STIM1, STK24, STK38, STX3, STYXL1, SVIL, SYMPK, SYNE2, SYT1, TANC2, TANGO6, TANK, TAOK1, TAOK3, TBC1D15, TBC1D8, TECPR2, TFPI,
TGFBR2, THSD4, THSD7A, TM9SF2, TMCC1, TMEM87A, TMOD3, TMTC2, TNKS, TNKS2, TNPO2, TNPO3, TNRC6A, TOM1L1, TPM4, TRA2A, TRAPPC9, TRIO, TRIP4, TSC22D2, TSEN2, TTC28, TTC7A, TTL, TTLL6,
TUBA1C, TXLNA, UBE2B, UBE2D2, UBE2E1, UBE2E2, UBE2H, UBE2Q2, UBE3C, UBR5, UBXN4, UBXN7, UHRF2, UNC13A, UNC5D, USP14, USP32, USP34, USP40, USP53, USP6NL, UTRN, VCAN, VPS13C, VRK2,
WASF2, WDFY3, WWOX, XIAP, XPO6, XPO7, XRCC5, YWHAZ, ZBTB1, ZBTB20, ZEB1, ZFAND3, ZFAND6, ZFHX3, ZFP64, ZMYM2, ZNF207, ZNF280D, ZNF518A, ZNF609, ZNF638, ZNRF3, ZSWIM5, ZSWIM6

Gene set: A549 GANDOTINIB 10NM 24H
